Organism: Homo sapiens
Source: Enrichr library LINCS L1000 Chem Pert Consensus Sigs
Set type: genes differentially expressed after treatment with a drug or compound
Resource: https://maayanlab.cloud/sigcom-lincs/#/Download

Up-regulated or higher (247):
ABHD17A, ACACA, ACADVL, ACSL5, ACTC1, ADA, ADAMTS5, AGT, AIM2, AK1, AKR1B10, AKR1C3, ALDH1A1, ALDH3A1, ALDH3A2, ALOX5AP, AMDHD2, APMAP, AQP3, AQP4, ASAP3, ATP6V0E2, ATP6V1D, BCAT2, BRIX1,
BSG, C1QA, C1QB, C1QTNF3, C3, CA12, CALR, CAPNS1, CAPZB, CCDC86, CCL4, CD14, CD151, CD320, CD59, CD8A, CD8B, CHI3L1, CHI3L2, CHRNA1, CHST2, CITED1, CNTNAP2, COL4A5, COLEC12,
CP, CPSF4, CREG1, CRTAM, CUX1, CXCL13, CYB5A, DDOST, DDR1, DMPK, DSTN, DUSP14, ECI2, ELP1, ELP5, EML3, EMP3, FAM3C, FBN2, FIS1, FKBP11, FMOD, FOXA2, FZD2, G6PD,
GABRE, GANAB, GCLC, GFAP, GJA1, GNLY, GRIA2, GSAP, GSTA4, GZMA, GZMB, GZMH, HMG20B, HMGB3, HOPX, HOXB2, HPGD, HPGDS, HSPB8, IDO1, IGFBP2, IL2RB, IL32, IMPA2, ITGAM,
KIF20A, KIF5B, KLHL41, KLRK1, KRT13, KRT16, KRT6A, KRT6B, LAMA4, LEF1, LGALS8, LPCAT1, LRBA, LRIG1, LTF, MAPKAPK2, MED13, MED24, MEOX2, MET, MEX3D, MFAP2, MKNK1, MLLT11, MLPH,
MMP14, MPPED2, MRPS12, MRPS2, MUC5B, MYBPC1, NAA15, NKG7, NMB, NNT, NRCAM, NRIP1, NT5DC2, NUCB1, NUPR1, NXN, OLFML2A, P3H2, PAXIP1, PBXIP1, PCLAF, PDAP1, PFKM, PGC, PGGHG,
PHACTR2, PITX1, PLEKHJ1, POLR1D, POLR2J, PPIC, PPL, PPP4R3A, PPP5C, PRDX2, PRF1, PRMT1, PRPF19, PRPF31, PRR5, PRSS23, PRUNE1, PSD4, PSMD3, PTK7, PTMS, PTN, RALGDS, REXO2, RHOA,
RHOBTB3, RHOH, RNASE1, RND3, RPL10, RPS4Y1, RTN2, RXRA, S100A14, S100A2, S100A8, S100A9, SCGB1A1, SCP2, SELENBP1, SELENOP, SERPINB3, SERPINB4, SERPINF1, SETBP1, SFTPA2, SFTPB, SHROOM2, SIX2, SLC16A1,
SLC1A3, SLC26A2, SLC47A1, SLN, SMYD2, SMYD3, SNCAIP, SNTB1, SPON1, SPON2, SPRR1B, SPRY1, SSX1, STAP1, STUB1, SUB1, TCF4, TCTA, TFF3, TGFBI, TGM2, TIMM22, TLK2, TMEM132A, TMEM14A,
TMEM259, TNC, TNFAIP2, TNFSF10, TNNC1, TNNT1, TOP2A, TRAPPC3, TRIP10, TRIP6, TSPAN6, TTN, UBE2M, UBE2S, UBE3C, UBL3, XCL1, YBX3, ZNF22, ZNF586, ZNF692, ZNF83

Down-regulated or lower (244):
SERINC5, HAL, CBR3, CHST15, ADAT1, ACVR1, DNAJB4, DNAJB1, PDE2A, SLC35E3, PADI2, BST1, ERG, GNG11, EPCAM, TSPAN8, BHLHE41, RASSF2, VNN1, DPYSL2, ICAM2, PDCD4, ARG1, MGAM, PLPBP,
MSMO1, TCP1, LMO2, DDB2, LEFTY1, PHLDA1, ELANE, SPARC, APOLD1, MT1HL1, NGRN, BCAS2, CD200, ARMCX1, TOB1, TYRP1, UPP1, PFKL, ELF1, MT1F, NFIB, CLEC11A, TIMM9, ATF3, TBC1D15,
PDP1, BEX1, DEFB1, NSG1, STIL, DIAPH2, ZBTB10, SP100, MPO, CDKN1B, DDX21, GOLT1B, NANS, NFU1, CD93, AREG, ATP6V0B, DPEP1, SESN1, CX3CL1, GPRC5B, PCSK1N, KLF2, TRIM33, HSPA6,
UBR7, F2RL1, PTX3, KCNJ16, CXCL3, MAP4K4, CRYBG1, CNOT9, CIRBP, CRISP3, NUP93, CRABP1, EIF5A, MAP1LC3B, PPP1R16B, DPYSL3, ACTA2, WASHC4, ANXA5, PRRG1, PAPSS2, IFRD2, DKK1, FABP1, ADD3,
CAST, NMI, CLINT1, GREM1, AOX1, RPS6KA2, CTBS, TM9SF2, GPR137B, S100P, DKK3, MTFR1, ALDOB, ATIC, BEX4, SARAF, TSPYL5, IL6ST, EIF5, SOS2, PABPC4, TSNAX, MFAP3L, WWOX, FAM171A1,
DDIT4, AZIN1, SCG2, SCUBE2, IGF2BP2, NT5E, PPP3CA, SLC3A1, PDE8A, DUSP3, BID, MGLL, KCTD12, FHL1, ALCAM, UBQLN2, SIRPA, THBS1, TMEM47, FZD6, C7, CYFIP2, OLFM4, MAL, MPC1,
USP22, ANXA1, CYP1B1, RRS1, MLF1, PTGER2, CAB39, POLR2K, DEFA4, RAB21, MT2A, HSPH1, SH3YL1, BIRC3, HSPA1A, QPRT, TOMM34, SORL1, GLDC, CCN2, ADIRF, CPE, TFPI2, LSM5, AKAP12,
MBNL1, SYNJ1, ACAT2, PHF20, MT1X, GSTM3, GNG5, RIPK2, SLCO3A1, HERC5, COL14A1, LYPLA1, MARCKS, THBS2, DNAJC6, PELI1, ARHGAP29, FEZ1, PBLD, ANXA3, CDKN1A, PRSS3, PF4, OAT, MT1H,
CEP57, RAP1GAP2, TCEAL2, CDH1, PIGP, LY75, MRPL18, STEAP1, CSGALNACT2, IQCK, JADE3, HMGA1, RPS27L, NFASC, SNRPG, AHCY, ATP6V1H, CMPK1, CXCL12, G0S2, CRISPLD2, ENOPH1, CEP170, XPNPEP1, HBB,
PRKACB, MT1G, PDZD8, SDC4, ERP44, JAG1, ZBTB16, PPP1R3C, EREG, IL1R1, COMP, ADGRG2, MT1E, PLSCR1, PAH, PEG3, RGS5, CXCL2, HSPD1

Gene list: Ifosfamide
